Organism: Homo sapiens
Source: Harmonizome dataset LINCS L1000 CMAP CRISPR Knockout Consensus Signatures
Set type: gene perturbation
Association: gene-gene associations by differential expression of gene A following perturbation of gene B
Measurement: gene expression by L1000 assay

Increased expression (249):
KRT7, KYNU, RRS1, LTF, PIP, KRT14, KRT17, RRAGD, SOX9, DKK1, TNIP1, IKBKE, OXA1L, MAGEA3, CXCL8, CLU, SIK1, SLPI, BASP1, GALNT7, CSGALNACT1, PFKP, GAA, TRIM29, TCN1,
MT1X, CXCL5, DGKZ, ZYX, ZNF91, WDR7, SORL1, SLC12A2, QDPR, ALCAM, SMC1A, XIC, PI3, PLAUR, FOSB, S100A7, RELB, MBD1, TNFRSF12A, CRK, PRPF4, LCN2, ATP6V1D, WASHC4, MAP7,
LOXL2, INHBB, TRIM16, CLDN10, PRSS21, TFF1, MCOLN1, TM9SF3, PIEZO1, KLK11, NRCAM, RARRES1, TIMM22, AQP3, GPI, KLF9, PUF60, ZIC1, LY75, TNFAIP3, HMGA1, PCDH9, GPM6A, ACTN1, AREG,
PODXL, JUNB, MT2A, KCNN4, ANXA3, AMPD2, EIF2S3, SERPINB5, HIRA, JMJD6, GPRC5B, PDLIM4, ANXA6, TMEM158, MT1HL1, KDSR, ZMAT3, KLF2, EGR1, PIK3CD, MT1H, PDZK1IP1, MAN1C1, GPR137B, TAP1,
RELA, TARP, CDR2L, ARPP19, TSPO, ABLIM1, SLC22A4, STK10, ABCC1, HMGCS2, BCL3, GOLGA8A, IMPDH2, NKX3-1, TPM2, DDR2, VWA8, LYPD3, OXTR, INHBA, CCN2, SPATA20, RUNX3, PCBP4, ITK,
ATF3, NEBL, GBP2, PPP3CA, MAP3K5, SLC5A6, MBOAT7, ATP13A1, ANO10, ADGRE1, VNN2, TNFRSF10B, IRS2, MAGEA12, GSTP1, ZKSCAN1, COL7A1, G6PD, VCL, CRISP3, IFRD2, NINJ1, GRINA, SLC4A1, FTH1,
COTL1, MGAM, ROBO1, TUBB2A, LRRC59, PFKFB3, CD82, ERAP2, CHPT1, USP9X, IL17RA, MALT1, VPS51, KLF6, ADGRE5, PABPC4, SEC14L1, DUSP2, PIP4K2A, LINC00623, SLC31A2, WNT5B, KRT5, TNFAIP1, HK1,
DHTKD1, DDRGK1, AMPD3, P4HA2, BID, COL9A3, FOSL1, CHD7, KRT81, CYP1B1, FGGY, SIDT2, TCIRG1, TRIM14, TNFRSF21, UCP2, ADM, LARP1, IKZF1, SNCA, IER5, KCNAB2, ATF7IP, ANXA1, GNAS,
MRC2, TAPBP, TBC1D5, PALLD, NDRG3, IL32, CYTH1, BMAL1, SF3A1, KLK10, SH3BP4, ARID4B, PMEPA1, CA12, KIF3B, TSC22D2, RCAN1, RAB5A, EPHA2, TPCN1, VPS37B, SGK1, LAMC2, MBD2, CX3CL1,
BLVRB, BIK, ZNF652, WWC1, MSL1, H2BC5, FJX1, TCF7, SELL, GFAP, RTN3, ATG101, DST, GALNT1, PTPRK, UTP14A, ALDH3B2, TLE1, TGM2, H2BC12, DDX3X, EIF3G, FXYD5, AKT3

Decreased expression (249):
CXCL14 RPS4Y1 KDM5D MAOA EIF1AY HPGD SERPINF1 BEX1 ADH1B PTGIS COLEC12 ARG2 FABP4 TIMP3 GNAI1 LGR5 CDH1 KRT19 PTGS2 A2M LSM5 TFPI FRZB FBLN1 BCHE
FABP1 COL14A1 AHR CEBPA LUM PDGFRA NPY1R GPC3 DDX3Y DNMT3A MFAP4 ADGRF5 APOA1 CLEC2B COL3A1 DCN ADGRL2 ARID4A NFATC3 PTGER3 TXNDC9 OLFML3 RLN1 HS3ST1 E2F2
POLE2 TMEM176B APOB CTSK SYNE3 TPSAB1 SPINK1 RNASE1 BCAT2 SMYD3 CACNA2D2 FIS1 PFDN4 SPON2 TYROBP HMGB3 SLIT2 PGAP1 IL17RB MYH11 THBS1 SSPN PTPN13 ENPP2 DENND1B
TSPAN7 ACAT2 CDCA4 JCHAIN PID1 ABCA8 RAMP1 TSPAN13 TGFBR3 COL15A1 LGALS13 OGN SELENOP USP9Y MFAP2 TTN RARRES2 AEBP1 THBD HLA-DQA1 CRYZ FZD6 C7 RAD51AP1 ANK2
INSIG1 IL1A PLN TNNI2 CHKB SERPIND1 LYZ KCNE4 SEPTIN10 DPT LPAR6 CTSH ADGRG2 EPCAM ID4 AKR1C2 RNF128 FXYD6 DNM1L KRT20 PRSS8 TXNIP ITGAE SYBU LDOC1
SLIT1 HMGB2 NDN TBC1D9 APOA2 GLOD4 IFI27 DYNLL1 POSTN UBE2A PTPRN2 COL6A3 MPZL2 RAB25 CYP2B6 SCD FMOD MECOM FZD5 RBX1 MRPL13 LGR4 PKP2 FABP5 FADS1
DKFZP586I1420 EMP2 FHL1 CCND2 MATN2 MYL2 ANKS1B SRPX CDH3 FBXO5 CHRDL1 TNS1 CD9 SAMSN1 CASP1 HOXD1 HPGDS NINJ2 APOBEC3G CDKN3 EMP1 PRDX2 NELL1 ISL1 DES
KIF1A CILP AKR1C1 IGFBP5 RET ESRP1 ABCB1 ACTA1 RETREG1 SETBP1 SPARCL1 CPB1 PANK3 PSAT1 LAMA4 HBB ACSL4 CLIC5 ECM2 MYCN LDB2 TNNC2 ENO2 TUSC3 CKM
MDFIC CNOT8 ADIRF HSPB8 AKR1C3 ITGA4 OLFM1 SRP9 GZMA KLHL23 IGF1 PCLAF CEACAM6 PCDH17 NCK1 SELENOW MDK MYL1 SFTPD CRABP2 CDH11 PLSCR4 TBL1XR1 CALD1 PLS1
EPHX1 LY6E SPON1 C4BPA MYH2 LRRC40 LPXN BARD1 GTF2A2 ITM2C RASA2 EXOC5 EGFL6 ERBB3 SNX7 ASF1A CCL19 FCGRT PTP4A3 KCTD12 MMP13 SOS1 RAB38 DHCR24

Gene set: JAKMIP1
janus kinase and microtubule interacting protein 1.  (NCBI Entrez Gene Database, 152789)
Link: https://ncbi.nlm.nih.gov/gene/152789
